Set: Evacetrapib
Species: Homo sapiens
Database: Enrichr library Proteomics Drug Atlas 2023
Set type: proteins whose abundance changes after treatment with a compound
Resource: https://www.nature.com/articles/s41587-022-01539-0

Up-regulated or higher (146):
MEGF6, ADIRF, BLOC1S3, LRP10, RFNG, MAP3K12, VIM, PAQR4, IL6ST, MSANTD4, ZBTB44, NCOR1, MRPL50, CSTF2, HSBP1, ABCC9, SLC39A11, ABHD4, MISP3, MT1F, PLIN2, TEP1, PDCD4, RNF181, RNF135,
PDE2A, MED8, FSTL3, NOVA1, IL17RA, ZNF623, ARHGEF17, B4GALT3, TIMM13, SELENOS, TIMM8B, SYNPO, PDE9A, FAM241B, TIPIN, ASXL2, DAP, SLC38A2, VWA5B2, POMP, DTD2, RBX1, STMN1, EPHX4, TMT1A,
SHANK2, PIP, ZBED2, CBR3, ZFHX4, PXDN, ZNF616, GALT, MAN2A2, FAT2, TMEM135, AIF1L, CSNK1G2, STYK1, BMP4, ALKBH5, TMCC3, PRELID1, PDIA4, FBN3, NR1D2, CHPF, FAR1, CUTA, ANGPTL4,
DCTPP1, LIMCH1, CYP24A1, PPP1R15A, HPS4, GLRX, ATP5PF, NEBL, SPEG, EIF4EBP1, HMGCR, NHSL1, FGFBP1, PLAUR, SBSN, PPP2R5C, TPM1, ATP6V1F, TRIM16, FKBP14, PET100, NAA38, NCOA1, SHFL, PDCD5,
SEMA3B, JDP2, YAP1, NTAN1, ZFP90, ETNK2, JPT1, FAM117A, PNPLA2, PRELID3B, PBXIP1, PTPRD, ENPP1, GEMIN7, ABHD5, SF3B5, R3HDM4, SORBS1, FGFRL1, TLR3, CENPH, ERH, ZNF485, EPB41L5, PCMTD1,
DNAH12, MYT1, NIBAN1, DUSP5, RTN1, IFRD1, OS9, SOS2, DNAJC22, ADAMTS7, TFDP2, MRC2, SREBF2, SLC45A4, SLC4A11, CACNB3, PRXL2C, AKR1C3, STC2, HNRNPU, AAMDC

Down-regulated or lower (147):
NIPA1, PLEKHG5, CYP2S1, VAPA, HBS1L, IFIT1, CAPRIN2, CDKN3, ZNF597, NOP10, CALD1, IGF1R, FLII, ZNF839, ASNSD1, ICOSLG, PRRG1, COMMD2, RAB40C, F2RL1, PDP2, MLH3, PTPN18, UGCG, SCNN1A,
PSRC1, STON2, APOB, MARCHF7, TOP2A, PPARD, SNX29, PEX26, KIAA1210, DDTL, SMOX, TRAPPC2L, SERF2, HNRNPK, PPP1R11, TRMT2B, ABCA13, JMJD4, DONSON, XRN2, PPTC7, ATOX1, AGAP2, PAQR7, RUFY3,
RNF145, NET1, ATP13A1, STOML2, DSTYK, ARG2, FGFR1OP2, HMBOX1, WHAMM, ZMAT3, RABIF, RHBDD2, SERPINB1, GSTZ1, CRABP2, SAYSD1, ZNF700, GRAMD1A, BRSK1, NR1H2, GRTP1, ENTPD4, UBTD1, TXNDC16, GPRC5A,
IFT43, EREG, NPW, TTC31, VMA21, FRMPD1, DHRS3, GMNN, GHITM, LYST, SLC43A2, SEC22A, JAK2, PWWP2B, OGFOD3, FBXW4, OIP5, SLC26A2, FDX1, MARCHF5, UCHL5, ENDOG, APOBEC3D, PLAAT3, BDNF,
DHRS2, TSPAN3, ZC3H12A, FAM86B2, ZNF587B, CCPG1, TMBIM6, USP19, AMMECR1, TMX2, SERPINC1, IRF5, PRMT6, KRT8, SLC39A3, SLC25A33, ITGA6, KLHDC8B, MIF4GD, TPST1, ARHGAP42, CRADD, DOCK3, TTPAL, VAV1,
FAM171A1, FDFT1, SLC35F6, SARAF, FKBP1A, FUT1, ACTBL2, SLC41A1, MYH7, GLT8D1, GLMP, ZNF2, LRRC58, OTUB2, DOCK11, DKK1, RTL8C, EIF2B4, RHOD, IER5, GNG5, PAH
